Perturbed factor: MXD3 (DataSet_02_83)
Species: Homo sapiens
Database: KnockTF
Method: differential expression after knockdown or knockout of a transcription factor or cofactor; direction is not given

Most changed genes, in the source's order (500):
LILRB1, KRT78, DPYSL5, DPP6, CHRNA3, B3GALT5, CHIT1, MOG, LILRB4, GRIK3, ADAM12, PARVG, SCNN1B, PSD3, STOX2, NOS1, CD300LG, BNC2, SRL, PADI1, FAT3, EMX2OS, PODN, ATP6V1G2, CGB1,
ADA2, PRELP, ISM2, PROM2, RGS6, GGTLC2, EGFR, PRTG, SHE, EYA2, RASGRF1, BCL11A, HUNK, GCNT1, TNC, UNC80, SCHIP1, ZHX2, ESR1, OR4D9, TAGAP, CALCRL, NOVA1, KLK5, INMT,
KRTAP5-3, LAMA2, SLC22A6, RIMS4, WNT5A, PAQR5, NLRP3, FAM20C, IL22RA1, OR11A1, NHERF4, AGXT, VCAN, OPN1SW, CHRFAM7A, NSG2, DDX25, ABCG5, TXLNB, GNA14, DNAH2, MTUS1, GBX1, AUTS2, PTPN3,
SIDT1, PAG1, TBC1D9, MBP, SLC22A16, LOC388942, SLC1A3, DTX1, ABCG4, KRTAP10-11, KLK9, CDH3, COL2A1, WDR87, CFTR, CRIP1, ITPK1-AS1, AZGP1, LOC339803, KRTAP5-8, CCDC148, CD34, RUFY4, COL20A1, TMEM174,
AP1M2, GABRG2, MRO, GSDMA, LRRC15, FAT4, HIF3A, SLC9A7, GNLY, LRMDA, ROBO4, SMO, TNS4, HTR3A, SIRPB2, OR1K1, PDE6A, LPAR6, TMEM132C, ITIH3, NR5A2, CADPS, NECAB2, GPC5, SLC22A7,
GRAMD1B, COL16A1, B3GAT1, SLC47A1, HMGA2, ELSPBP1, RIMKLA, F2, WBP2NL, ARSI, ETV3L, KCNIP3, TBC1D29P, MYOC, CRX, F13A1, TRIM31, NKAIN1, CAPN11, VRTN, CCN6, RBMS3, MPPED2, KCNQ2, SLC4A4,
FA2H, AHR, LCT, PRG4, ZIC1, ADAMTS1, FZD6, RXFP1, OR10P1, LRRC19, FAM153A, HLA-DOA, NLRP12, POU5F2, KLHDC9, MOGAT3, IGDCC3, NAALADL2, BCAR4, SEZ6, EFCAB5, WFIKKN2, PCBP3, COL27A1, IMPG1,
ACAN, SPON1, ATP1A2, RPL31P11, ENPP2, DIPK2B, TIAM1, GARIN3, MRGPRX2, LGI3, EFEMP1, LPP, GDNF, SUSD5, KCNMB2, LOC100130950, LILRB5, PRG3, GALNT17, GRM4, AMOT, OR6S1, GNAT2, PPAN-P2RY11, FOLH1,
ZNF382, RHO, CDYL2, ELN, KLRG2, LILRP2, CLEC12A, GJA4, DAO, USH2A, RGS8, ZMYND15, ABCA9, RSPH10B, FAM131B, BDH1, MYT1L, FLJ42393, CX3CL1, SLC6A1, MYO10, SPATA6, GPX2, RAET1K, FCAMR,
GPR148, MYOM3, ME3, TGM4, JAG1, ANKK1, SFTPB, ENPP7, SGCE, SYT8, OLFML2B, CXCR1, COL25A1, CYP4F3, LOC284632, SLIT2, TTLL6, COL23A1, UPK2, BARX2, CACNG4, RFX4, ATP10B, GRIA2, ZNF462,
LRRC4C, MEGF11, CYP4F8, CYP26C1, GARIN1B, WFDC1, IRF5, CD6, IP6K3, SLC6A4, LEP, GRIN2A, LEFTY1, DNAH9, MGLL, GBP1, ALDH3B2, SLC13A5, OR10J3, PRPS1L1, ABLIM1, CELSR1, ADCY2, NPTX2, PTPRZ1,
CIROZ, PKHD1L1, PLXNA4, LOC100289650, DBIL5P2, CPA4, IGLL5, ADAMTS2, PLA2G2D, SLC25A47, TRARG1, COL4A6, OR10K1, BMP7, ADAM28, LRP2, SOX10, KLF8, RIPOR2, F3, B4GALT6, PTGFR, PIK3R5, FCRL5, SFRP2,
FAM124A, TDRD10, GRIK2, BMPER, BDKRB2, KCNH6, EBF2, KCNJ18, IHO1, ABCC8, SPNS3, C16orf90, EPHA1, HGFAC, RNF125, EDN2, KIR3DX1, ASGR2, CMTM2, DCLK1, C10orf67, ARHGEF33, NANOS2, KRT19P2, FHL1,
ARPP21, SPSB4, LOC643733, FBXW10B, SLC12A3, KRTAP10-10, UBL4B, LIMS3, DGCR5, CGNL1, EPS8, CRHR1, S100A3, PLA2G2F, RAB36, JPH2, TMEM63C, GOLGA6B, CCL3L3, LOC730668, GPR32, SEC14L3, CBLIF, TUBA3E, CMKLR2,
SPRR3, JPH1, MRGPRD, ZFP28, TIMP2, PAWR, CRIP3, TLL1, MSH4, TMCC3, GABRP, PCSK5, WWC1, CD86, BCHE, DNAH6, IGFBP2, SMYD1, SPP1, CRISPLD1, LY9, KDR, SLC34A1, HOOK1, DSG3,
LMX1B, MYH15, ADAMTS16, GLB1L3, HSF5, PAX5, GAS2L2, ANKRD44, KLF17, CSH2, LTF, IGFBP3, ARRDC5, SLC22A11, CPN1, SPAG17, RIMS2, TRPM1, PON3, ATP6V0A4, CYP26B1, DOCK5, ALPP, FOLR2, DRGX,
ALDH1A3, MIXL1, FER1L4, SVIL, SEZ6L, UST, HOXD1, CNTNAP4, PCDH7, SLC5A11, IQCF2, USHBP1, CD4, CYP1A2, GREB1L, PLAC8, FUT6, SLC26A9, MALL, P2RY14, MRGPRG, CCL25, EPHB3, C2orf72, SPATA31J1,
CNTLN, SNAP91, POU4F3, CATSPERB, TBX3, STAMBPL1, SLC24A4, SLC5A10, NLRP4, B3GALT2, PRICKLE2, FBXO40, LDHAL6B, TRHR, KRTAP17-1, MAFB, PCDHA10, ABCG2, CAV3, NWD1, CCDC40, CSF2, TMEM130, KRT14, KIAA1217,
RFPL1, CPN2, ZNF829, ENOX1, KANK4, POU5F1P3, FAP, NALCN, CDH6, VSX2, SYT6, RAX, CAMK2D, SCN2B, SLC6A20, CNTN2, RPLP0P2, CCL22, TFPI2, PDE10A, N4BP2L1, SORBS2, OVOL1, KLK3, COL5A3,
SEMA5B, SIGLEC1, CLIC5, TNR, PADI3, ZMAT4, UPB1, LENEP, CSMD2, CCKAR, HTR1D, FCER2, EPB41L4A, AQP2, OR10H5, JAKMIP2, TNFRSF25, POU5F1P4, OR4D11, GALNT9, HRG, NRP2, NRSN1, ACTL6B, PEX39
